Organism: Mus musculus (genes given as human orthologs)
Source: Harmonizome dataset RummaGEO Gene Perturbation Signatures
Set type: gene perturbation
Association: gene-gene perturbation associations by differential expression of genes across RNA-seq samples from NCBI GEO
Measurement: gene expression by RNA-seq

Increased expression (1235):
AAK1, ABAT, ABCA5, ABCA9, ABCC5, ABCC6, ABCD2, ABCG8, ABHD12, ABHD14B, ABHD18, ABI3BP, ABTB2, ABTB3, ACAA1, ACAD11, ACADSB, ACKR3, ACKR4, ACOD1, ACOT12, ACOX1, ACSL5, ACTBL2, ADA,
ADAM11, ADAM22, ADAMDEC1, ADAMTS10, ADAMTS12, ADAMTS19, ADAMTS2, ADAMTSL3, ADAMTSL4, ADAMTSL5, ADARB1, ADCY1, ADCYAP1, ADGB, ADGRE5, ADGRG1, ADHFE1, ADSS1, ADSS2, ADTRP, AEBP2, AIF1L, AIFM2, AIRE, AK4,
AKAP12, AKAP19, ALAS1, ALCAM, ALDH1A3, ALDH4A1, ALDH6A1, ALDH9A1, ALDOA, ALG6, ALPK1, ALS2CL, AMDHD1, ANG, ANKRD12, ANKRD29, ANKRD44, ANO1, ANO4, ANO5, ANP32E, ANTXR2, ANXA10, ANXA3, ANXA7,
AOC3, AOX1, AP1AR, AP1G1, APBA2, APCDD1, APH1B, AQP3, AQP4, AQP5, ARFGEF3, ARG2, ARGLU1, ARHGAP18, ARHGAP19, ARHGAP20, ARHGAP22, ARHGAP29, ARHGAP31, ARHGAP33, ARHGAP44, ARHGAP6, ARHGEF10, ARHGEF37, ARK2C,
ARL3, ARL4C, ARL5A, ARL6IP1, ARRDC3, ASAH1, ASAP1, ASNS, ASPG, ATMIN, ATOSA, ATP1B1, ATP1B2, ATP2B1, ATP6AP2, ATP6V0E1, ATP6V1A, ATP6V1B2, ATP6V1D, ATP7B, ATP8A1, ATRX, ATXN1, ATXN2, AZIN1,
B3GALT2, B3GALT5, BAIAP2, BAMBI, BCL2L1, BCOR, BDH2, BGN, BICC1, BICD2, BLTP1, BMP4, BNIP3, BPIFA1, BST1, BTNL2, C14orf39, C1GALT1, C1orf162, C1orf210, C1QL3, C2CD5, C4orf33, C6orf141, C8orf34,
CAB39L, CACNA1I, CACNA1S, CACNG8, CALM1, CAMK1D, CAPN8, CAPRIN2, CAST, CAV2, CBS, CCDC171, CCDC27, CCDC3, CCDC50, CCDC68, CCDC87, CCDC9B, CCL17, CCL22, CCL25, CCL5, CCNG1, CCNH, CCPG1,
CCR10, CCR6, CD14, CD164, CD180, CD52, CD68, CD80, CD83, CD86, CDC14A, CDC73, CDH11, CDH17, CDH4, CDH8, CDH9, CDK18, CDKN1B, CDS2, CENPN, CEP126, CERS1, CERS6, CETN2,
CHPT1, CHRDL1, CHRNA5, CHRNA9, CHST9, CIROP, CLASP2, CLDN8, CLEC11A, CLIC5, CLOCK, CLXN, CNMD, CNN3, CNST, CNTN1, CNTNAP1, COBL, COL14A1, COL17A1, COL1A2, COL20A1, COL23A1, COL4A3, COL4A5,
COL4A6, COL7A1, COL8A2, COLGALT2, COQ8A, COXFA4L2, CPE, CPEB1, CPNE4, CPNE8, CPT1A, CREBL2, CREBRF, CREG1, CRIP3, CRISP1, CRLF3, CRNN, CROT, CRTAC1, CRYBG3, CRYL1, CSGALNACT1, CSGALNACT2, CSN2,
CSPG4, CSPG5, CTCFL, CTH, CTLA4, CTNNAL1, CTSK, CTSO, CTXN3, CXCL12, CXCL17, CXCR5, CXorf38, CYB5A, CYBB, CYBRD1, CYGB, CYP26B1, CYP27A1, CYRIB, CYS1, CYTIP, DAB2, DACT2, DAPK1,
DBP, DCBLD2, DCDC2, DCN, DCSTAMP, DCXR, DDB2, DDN, DDX5, DEGS1, DEMA1, DENND2C, DGKH, DHDH, DHTKD1, DIRAS2, DLG4, DLGAP1, DLK2, DLX4, DMTN, DNAJA1, DNAJB14, DNAJB4, DNAJB9,
DNAJC13, DNASE1L3, DNHD1, DNM1L, DNMT3L, DOCK11, DOCK5, DOCK8, DPH5, DPYD, DPYSL2, DSTYK, DTNA, DUOX1, DUSP14, DUSP15, DUSP3, E2F8, ECM1, EDA, EDN1, EDNRB, EEIG2, EFCAB14, EFEMP1,
EFHC2, EGFLAM, EHBP1, EHD4, EID1, EIF4B, ELAC1, ELL2, ELOVL5, EMILIN2, EMP3, ENAH, ENPEP, ENPP1, ENPP5, ENTPD6, EOMES, EPAS1, EPB41L4A, EPB41L5, EPDR1, EPHA3, EPHA5, EPHX1, EPS15,
EPS8L2, ERICH3, ERICH5, ERO1A, ETNK1, ETV3, ETV5, EZR, F10, FABP5, FAH, FAM107B, FAM180A, FAM20A, FAM228B, FAM3C, FANCB, FAR1, FARP2, FAT1, FAT3, FBLN5, FBLN7, FBXW10, FCER1G,
FCHO2, FERMT1, FGD4, FGF1, FGF13, FGF14, FGFBP1, FGFR1, FGL2, FHL1, FHOD3, FIG4, FIGN, FJX1, FKBP14, FLCN, FLT3LG, FLVCR1, FMO1, FMO5, FMOD, FNBP1, FNDC1, FNIP1, FOXD3,
FOXO1, FPR2, FRAS1, FREM2, FRMD4B, FRMPD4, FSTL3, FUT9, FXYD2, FZD3, G0S2, G2E3, GABRA3, GABRE, GAL3ST3, GALNT13, GALNT3, GANC, GCK, GCLM, GDA, GDAP2, GDF15, GDF7, GDNF,
GDPD2, GGH, GGTA1, GK5, GLCE, GLIPR1, GLRB, GLS, GNA15, GNAI1, GNMT, GNS, GOT1, GPC3, GPC5, GPD2, GPHA2, GPHB5, GPLD1, GPM6A, GPM6B, GPNMB, GPR155, GPR160, GPR88,
GPRASP1, GPRASP2, GPRC5A, GPRIN2, GPT2, GREM2, GRIA3, GRIN2C, GRIN3A, GRM7, GRM8, GSTK1, GSTO1, GUCY1A1, GYG1, GYPC, H1-1, HACD4, HADHB, HAPLN1, HAPSTR1, HAS3, HAVCR2, HBEGF, HDAC9,
HDC, HEBP1, HECW1, HFE, HK2, HK3, HLF, HMGCS1, HMGN5, HNF4G, HNRNPA2B1, HNRNPH1, HOMER1, HRH2, HS1BP3, HSD17B7, HSDL2, HSF4, HSP90AA1, HSPA12A, HTRA3, HTRA4, HYDIN, IDI1, IFT80,
IGF1, IGF2BP2, IGFBP1, IGFBP3, IGFBP7, IKZF2, IKZF4, IL10RB, IL12A, IL13, IL17RE, IL1A, IL1B, IL1RAP, IL2RB, IL2RG, IL33, IL33R, IL34, IL6, IL9R, IMPACT, INAFM2, ING1, INHBA,
INHBB, INMT, INSIG1, INSYN2A, INTS6L, IP6K3, IPPK, IQGAP2, IQSEC1, ISG20, ISM1, ISOC1, ITGA1, ITGA8, ITGBL1, ITIH5, ITPKB, ITPR1, ITSN2, IVD, JADE2, JDP2, JMY, KANK1, KCNA1,
KCNAB2, KCNG3, KCNJ16, KCNK1, KCNK2, KCTD14, KCTD7, KCTD9, KDM3A, KIAA0040, KIAA1217, KIDINS220, KIF17, KIF19, KIF21A, KIF26A, KIFC2, KITLG, KLF11, KLF15, KLF9, KLHDC8A, KLHL2, KLHL8, KPNA3,
KRT15, KRT19, KRT36, L2HGDH, LACTB2, LAPTM4B, LBX2, LDLR, LGALS3, LMO3, LMO7, LNPEP, LOC124904660, LONRF3, LOXL4, LPCAT1, LPIN2, LPL, LRAT, LRATD2, LRIF1, LRIT2, LRP12, LRP6, LRRC55,
LRRC75B, LRRK2, LSS, LTA, LUC7L2, LURAP1, LY75, LY9, LYPD6B, LYSMD3, LZTS1, MAF, MAJIN, MAL2, MALL, MAMDC2, MAML2, MAN2A1, MAOA, MAP10, MAP2K1, MAP3K1, MAP3K19, MAP4K2, MAP4K3,
MAP4K5, MARCKS, MAST4, MAT2A, MAX, MBD2, MBNL1, MBNL3, MCCC1, MCEMP1, MDGA1, MDM2, MDM4, ME1, MEDAG, MEFV, MEGF6, MEGF9, MEIS1, MERTK, MFAP3L, MFSD12, MGLL, MGMT, MID2,
MINDY2, MIP, MITF, MKNK1, MLLT3, MMAB, MMP12, MMP13, MMP28, MMUT, MND1, MOB3C, MOCS1, MOSPD2, MPC1, MPHOSPH8, MPP7, MRAP, MRC2, MSI1, MSMO1, MSR1, MSTN, MTARC2, MTCL1,
MTHFD1, MTHFD2, MTM1, MTMR11, MTMR12, MTPN, MTTP, MTUS1, MUC20, MUC3A, MUC4, MXRA8, MYH1, MYH10, MYH13, MYH15, MYH2, MYH4, MYLK, MYO16, MYO3B, MYO5A, MYO5C, MYO6, MYO9A,
MYOT, NABP1, NACC2, NBEAL1, NBL1, NCEH1, NCOA1, NCOA3, NCOA4, NDRG2, NDRG3, NEDD4L, NEFM, NEK7, NELL2, NEO1, NES, NET1, NEUROD4, NFAM1, NFIB, NFKB1, NIBAN1, NID1, NIN,
NKD1, NKTR, NLRC4, NMNAT2, NOS2, NPHP3, NPL, NPNT, NPR1, NPR3, NPSR1, NPTN, NPTX2, NPTXR, NQO1, NR1D1, NR2F1, NR2F2, NR3C1, NR3C2, NR4A1, NR4A2, NRG1, NRG2, NSMCE2,
NT5E, NTN1, NTRK2, NTRK3, NUCKS1, NUDT16, NUMB, NUTF2, OCRL, OGN, OGT, OLFM1, OLFML1, OLIG2, OMA1, OPCML, OR6N1, OSBPL1A, OSBPL3, OSBPL5, OSBPL8, OSR2, OTOA, OTUD1, OXGR1,
OXR1, P2RX3, P4HA3, PABIR2, PACSIN2, PAFAH2, PAG1, PAK3, PAK6, PALM3, PALS1, PAMR1, PAPLN, PAQR3, PAQR5, PAQR6, PAQR7, PAQR8, PARD3, PARVB, PAX1, PAX9, PBX3, PC, PCDHA6,
PCK1, PCMTD1, PCP4, PDCD4, PDCD6IP, PDE4C, PDE8B, PDGFD, PDK1, PDS5B, PDXK, PENK, PEPD, PER3, PEX13, PFKFB2, PFKM, PFN2, PGAM2, PGAP1, PGR, PHC3, PHEX, PHKA1, PHOSPHO1,
PIGA, PIK3C2A, PIK3R1, PIP4K2A, PITHD1, PITPNM3, PJA2, PKD2L1, PKHD1L1, PKN3, PLA2G12A, PLA2G4C, PLA2G7, PLAU, PLCB4, PLCH2, PLCL1, PLD4, PLEKHB1, PLIN4, PM20D1, PMP22, PNISR, POLR3G, POU3F3,
PPARGC1A, PPAT, PPFIBP2, PPP1R16B, PPP1R2, PPP1R3C, PPP1R9A, PPP2R5A, PPP4R4, PRELP, PREPL, PRICKLE4, PRKCA, PRKCD, PRKCI, PRKCQ, PRKN, PRNP, PROKR2, PRPF39, PRR32, PRRG3, PRSS16, PRSS23, PRXL2A,
PSAT1, PSD3, PSMB11, PTCHD4, PTER, PTGER3, PTGER4, PTGIR, PTPN13, PTPRE, PTPRZ1, PTTG1, PTX3, PWWP2A, PYGB, QRFP, RAB29, RAB33B, RAB3IL1, RAB8B, RAB9A, RAC3, RACGAP1, RAD50, RAI2,
RALGAPA2, RAPGEF3, RAPGEF5, RAPGEFL1, RASA4, RASSF2, RBM20, RBMS3, RBPMS2, RCSD1, REL, RELN, RESF1, RETREG1, REV3L, RGCC, RGL1, RGR, RGS10, RGS16, RGS7, RGS7BP, RGSL1, RHOU, RICTOR,
RIDA, RIIAD1, RIMKLB, RIPOR2, RIPPLY2, RNASE4, RNF11, RNFT2, ROR1, RORA, RPRM, RRAGC, RRM2B, RTKN2, RTL4, RUBCNL, RUFY4, RXRG, S100A1, S100A4, S100A5, S100A6, S100G, SACK1D, SAMD5,
SAV1, SC5D, SCAPER, SCN1A, SCN1B, SCN9A, SCNN1A, SCNN1G, SCPEP1, SDC4, SDK1, SDSL, SECISBP2L, SEMA3C, SEMA3E, SEMA5A, SEPTIN9, SERAC1, SERHL2, SERINC3, SERPINB10, SERPINB11, SERPINB7, SERPINF1, SESN1,
SESN3, SETBP1, SETD7, SFRP4, SFTPD, SFXN1, SFXN5, SGCD, SGK3, SGSM2, SH3BP1, SH3PXD2A, SHANK2, SHC2, SIPA1L2, SIRT1, SLAMF1, SLAMF7, SLC12A2, SLC16A11, SLC16A14, SLC16A9, SLC17A1, SLC17A8, SLC19A2,
SLC1A1, SLC22A7, SLC23A2, SLC25A13, SLC25A16, SLC25A21, SLC25A37, SLC25A42, SLC26A1, SLC26A2, SLC2A12, SLC2A13, SLC2A3, SLC35A5, SLC35B4, SLC35D4, SLC38A2, SLC38A3, SLC39A4, SLC43A3, SLC44A3, SLC4A4, SLC4A5, SLC5A7, SLC5A8,
SLC6A17, SLC6A7, SLC6A9, SLC7A2, SLC7A3, SLC8B1, SLC9A6, SLCO4C1, SLCO5A1, SLIT3, SLTM, SMARCA1, SMC4, SMCO4, SMIM1, SMIM14, SMPDL3A, SMTNL1, SNAP91, SNCG, SNED1, SNTA1, SNX14, SNX2, SNX24,
SNX29, SNX31, SOAT2, SOD1, SON, SORBS2, SORD, SORL1, SOX5, SP4, SPAG9, SPC25, SPOCK1, SPOCK2, SPOCK3, SPON2, SPTBN5, SPTSSB, SPX, SREK1, SRP14, SRPK2, SRPX, SRSF5, SSH2,
ST3GAL6, ST6GALNAC3, ST8SIA1, STAC, STAU2, STIM1, STK39, STK4, STOM, STON1, STRN, STX1B, STXBP4, STYK1, SUB1, SUCO, SUSD1, SUSD4, SVIL, SYNGAP1, SYNGR1, SYNJ1, SYNJ2, SYT3, SYTL3,
SYTL5, TAFA1, TAFA2, TAFA5, TAGAP, TARBP1, TARM1, TAX1BP1, TBATA, TBX1, TBX15, TCEA3, TCEAL5, TCF7L2, TEF, TENM2, TENT5C, TET2, TEX14, TFCP2L1, TFPI, TGFB2, TGFBR2, TGFBR3, TGM2,
THBS1, THRA, THRB, TIAL1, TIAM2, TIMP2, TKT, TLR5, TLR9, TMBIM1, TMEFF2, TMEM106B, TMEM131L, TMEM156, TMEM170A, TMEM170B, TMEM178B, TMEM52, TMEM65, TMIGD1, TMPRSS2, TMSB4X, TMTC2, TMTC3, TNF,
TNFAIP6, TNFRSF19, TNRC18, TNS1, TNS2, TOB2, TOM1L2, TP53INP1, TP73, TPCN1, TPD52L1, TPST1, TRH, TRIM16, TRIM3, TRIM59, TRPM7, TSPAN9, TSPYL2, TTBK2, TTC14, TTC39A, TTLL9, TXLNB, TXNIP,
UAP1, UBASH3B, UBXN2B, UBXN7, UCN2, UNC13B, UNC5A, UPB1, UPK1B, USP11, USP15, USP32, UST, UTS2B, VEGFD, VENTX, VILL, VLDLR, VSTM5, VWC2, WASHC3, WDR44, WFDC2, WIPF1, WIPF2,
WNK4, WNT2, WNT3A, WNT6, WNT9A, WWC2, XDH, XKR9, XPR1, XRCC3, ZBTB38, ZBTB4, ZBTB8B, ZC3H12C, ZC3H7A, ZDHHC13, ZDHHC21, ZFAND6, ZFP57, ZFYVE21, ZHX3, ZMYND8, ZNF185, ZNF23, ZNF317,
ZNF318, ZNF385B, ZNF395, ZNF641, ZNF692, ZNF839, ZP2, ZSCAN12, ZSCAN26, ZSWIM6

Decreased expression (1020):
RNASE1, EEIG1, SDC3, POFUT3, MEF2C, TRIM8, AADAC, AMPD3, H3-3B, UHMK1, MUC5B, CKAP4, SLC6A2, SHE, LRRN1, MFSD6, CTXN1, CLIP3, SKIL, MUC5AC, GPX7, CACNA1H, S100A9, LBH, LY6G6C,
ZFHX4, BAIAP2L2, RPL27, MAP1S, KDR, CHP2, LYPD3, SGSM1, CAMSAP1, FXYD1, NETO1, CPM, IRF6, CLRN1, CLSTN3, CD63, SEZ6L, FLRT3, VIPR2, TRAF5, LAP3, MINAR1, CPB2, NTM, CCN4,
SBNO2, CXCL9, EFS, KIAA2013, HHIP, SERPIND1, IER5L, CXADR, DNAH11, CCDC188, CELF3, BPIFB2, SLC9A1, PFN1, USP18, TUBB, AMBP, CELSR3, CABIN1, KCTD17, NID2, TMEM200A, PKMYT1, DYNC1H1, ECE1,
AGPAT4, COLQ, FZD2, XAF1, TEAD2, ARF5, DSG2, SMIM32, FAM20C, THBS3, C19orf33, CIDEA, ANO8, TXNRD1, TMEM86A, HM13, PARP14, SHISA5, TMEM98, GGT7, MYBPC1, IFNGR2, ARPIN, SCARA3, PDLIM3,
PNMA8A, ALOX12, JAM3, CCL21, FOXQ1, ADGRB2, TRABD2B, CALD1, CD300LG, TMEM229A, DNAAF6, CBX2, ESYT1, COL9A3, IGDCC4, F2RL1, IGSF1, CTNNBIP1, MOV10, AGGF1, PDLIM7, ALDH3A1, COL2A1, SHISA2, SST,
SH2D4B, SPATA18, ABHD17C, TMEM191C, TENM4, STX16, TMEM212, TUBA1A, SEMA3D, FAM43A, SLC7A11, CHST5, NCAM1, ENGASE, LLGL1, SLC38A10, CDH5, FLNA, PLXNB2, RPS9, ZNF282, NHSL3, PTOV1, EFCAB6, RHOJ,
EPHB4, UBA1, CD34, MEIS3, NPTX1, MCM5, ADAMTS3, SCML4, GPR139, PPY, RD3, INSRR, LHPP, LRRC17, STING1, SLC24A3, FGD6, TSPAN5, TMED3, PTPRU, MCF2L, GIP, XYLT1, MISP, TAP2,
SERINC2, LRRC43, PROZ, AKT1, TPBG, PKP4, MMP14, PCDHA8, RAB7B, HERC6, KCNH3, GDPD5, DAPK2, CACNA2D1, NAT14, MPPED2, KRT16, NUMA1, MAN1A1, PCYOX1L, FCGBP, DLL3, ZCCHC2, RPS6KA6, FADS1,
CLMP, NCLN, DISP2, SSTR2, DCC, IGSF9, APLNR, KALRN, BMPR1B, PDZD4, HAND1, EGFL7, CADM4, CLPTM1, ADORA1, OAS3, MEX3A, NANOS3, FAM194C, SDCBP2, DCAKD, ELOB, TMEM64, DMKN, PECAM1,
FRY, TIMELESS, FZR1, PTPRF, DDIT4L, KRT80, CFL1, DENND2B, TIMP1, LRRC75A, ADAR, ITGA9, TRPM2, SORCS2, TTC36, DEFB124, MCM2, CA13, CEMIP2, SCX, KAZN, SSTR3, CA2, PCSK5, ATOH1,
SLC9A2, MAT1A, ADRA1D, LIX1L, PLEKHA1, CXCL14, CYB561, DMPK, ACACB, APELA, PDE1B, PANX1, CALML4, CNFN, MAP1LC3A, PMEPA1, IRX2, SNCAIP, ATXN7L2, VASH2, PDE6C, CUEDC2, RCN3, LPAR1, SPATA31F1,
KCNIP3, TERT, CPLX2, TGFBR1, MESP1, ANXA5, B2M, AVPR1A, ISG15, TREM2, TREH, KLF12, KIAA1755, PLEKHH1, STAT1, FGFR4, SUSD2, PLET1, CD93, PDP1, TREX1, ERP29, SEMA6A, LINC02560, ECSCR,
JAK3, PLEKHA7, SLC22A15, SERTAD4, ATG9B, CELSR2, CFAP95, NFE2L3, STAT2, TSPO, SCG5, NOL3, KLK13, HS3ST5, RHBDL3, CLCN2, MTUS2, LIFR, MSC, GHRL, RASGEF1B, GNG4, TJP2, PCDH17, PTPRB,
CNRIP1, MAZ, CAPN9, SUSD6, SERINC5, MVP, CLCA1, VPS13B, LBP, PICALM, TSPAN2, ISYNA1, STXBP5L, ZBTB7C, TCIM, TMEM132A, MAPK15, SEC14L2, ARHGAP26, SLFNL1, CIROZ, IGF1R, FUT1, NEDD9, SRPK1,
ALOX12B, MME, CDH22, KCNB2, SPPL2B, ZDHHC9, ACTN1, SCN2B, UGT8, MBL2, USP53, GFRA2, HS3ST4, SLC5A1, DHX58, STK11, NOTCH2, FEZF2, PDXDC1, RNF213, LGALS3BP, DHRS2, IFNGR1, IZUMO1, KCNK16,
WNT10A, ADGRL1, SRD5A1, NAV3, DPYSL3, GJB4, CALB2, IGF2BP1, CSMD1, LINGO2, CDH7, UTS2R, GAS2L1, HIC2, CREB3L4, SCG2, FLT1, IRF7, IFIT2, CDHR1, ENTHD1, SH2B2, RALY, PPP2R2B, GNA12,
FBXO32, SLC44A1, EVL, IL36B, SOSTDC1, NPDC1, LACC1, HPGD, MACROD2, CECR2, FGB, GJA4, HHLA1, PARP9, TAFA4, TMEM121, IP6K1, CPXM1, CHGB, RBP4, MYMK, RPL29, TRIM28, GNPTAB, FES,
SCG3, TGFBI, NOTCH3, NCK2, GPRC6A, MYBPH, CLU, PKDCC, DBN1, CRYBA2, ZNF521, CELF2, TRIM63, NECAB1, ATP6V1C2, ABCF1, PNMA8B, B3GNT9, ERICH2, ADM, CHRD, ROBO1, ADAMTS14, TNK2, SRGAP1,
FAM110D, SLC17A7, SLC22A8, ERLN, ADGRA3, CFAP221, MPZL2, CCDC154, DDAH1, NOS1, NEUROG3, NREP, KCNC1, CAVIN2, SEC14L5, PROSER2, RRAGD, PRRC2B, FBN2, CCND1, GSDMD, SBK1, IL11RA, COMT, PTPRK,
P2RX5, ARAP3, MEOX2, CPNE7, COL5A1, DRAM1, ITLN1, VIT, KRT5, DUOX2, EPB41L2, RUNDC3A, COL4A2, AQP1, FCMR, CEP162, TMEM150C, SFRP1, SLCO3A1, HPCAL4, OVOL2, KREMEN2, KRT1, TNFRSF21, LAMC2,
CDSN, ENPP4, TAGLN2, ASTN1, PARP12, DIPK2A, ANO9, TGM1, KRT7, KRT78, FABP2, CCDC88C, BMERB1, PVALB, ABCA2, SPINT2, NGFR, NT5C1A, MYH7B, PDGFRA, CDK5R2, MYH11, ACVR1, KCTD4, SURF4,
SPINT1, CHST2, WFIKKN2, POGK, RGS4, LIAT1, SCGN, RRAD, RET, CLCA2, DRD2, MYCT1, CCDC190, TMEM259, PLEKHA5, SEMA4C, HBE1, MICAL1, PDLIM4, B4GALT1, COL27A1, C22orf15, PLVAP, CYB5R5, CHRDL2,
UBE2Z, ELK3, BAIAP3, TDG, B4GALNT1, CDC14B, BBOX1, FAM13B, SYT16, INA, ATOH8, NEXMIF, VCAN, TGFB3, ALPK2, DNMT1, GJB3, LOX, ATF6B, GYS2, LGALS7, BCL3, SOX4, SLC7A6, RNF19A,
KLC3, BRPF3, ZSCAN10, NPW, CARMIL3, KRT77, SBSN, IAPP, SLC37A2, ADAMTS7, LPO, MDGA2, RLN3, RIMBP2, PIEZO2, DDIT4, PPP1R1A, GPR176, IL6ST, DAGLA, IGSF3, TXNDC5, RFX6, TLNRD1, RPH3AL,
SLC4A11, SHANK3, RBM38, C1RL, SCLY, FAM25A, EPCAM, ZC3H7B, EFHB, KRTDAP, SNTN, LGI2, TNFAIP2, LIPG, UQCC6, PTHLH, KCNQ3, MCOLN3, CAVIN3, HSP90AB1, SOX3, ITIH4, BASP1, HAGHL, SCAP,
SULF1, SMPD3, ARSI, BRSK1, PCDH7, TAGLN, HCN4, CDK5R1, KANK3, TMEM214, REEP3, BMP1, SLC7A7, SRF, KLK10, TMEM221, HTR1F, CD82, SMARCE1, SCARB1, DES, LAMA2, OGFR, REPIN1, RARB,
MAP3K11, CGAS, PSCA, KCNN3, TNIK, BOP1, SNAP25, TMEM229B, AGR3, CIMIP2C, LARS2, MMP15, EGR2, SKI, CDH15, CCDC177, C1QTNF6, NTRK1, EYA2, KCNH2, LDLRAD4, EMC10, HHIPL1, SH3BP5, ZCCHC24,
PTMA, KIAA1614, PLA2G12B, MGAT5B, CMTM8, PEAR1, PRKD2, SHISA4, TST, SLC8A1, PLCXD2, NHLH2, NHS, RGS3, NEURL1B, FXYD7, CD72, CRIP2, MYRIP, TMEM164, SSC5D, TEKT4, SCN7A, SOX7, TMOD2,
MYO18A, THBS4, BCL7A, KLHL42, GRP, SRD5A2, TUBB6, RBM24, ST3GAL1, KLK14, TPM2, PSMD3, SMTNL2, KIF12, MCAM, RHOV, ENOX1, GPIHBP1, OPTC, SP5, FOXI2, FBLIM1, RIN3, EDN3, SLC39A11,
ANKRD22, TP53I11, PLCE1, FOXI1, C14orf132, COL6A1, PLOD2, PDIA6, PCSK1, KRT14, COL6A2, BHLHE41, TEKT5, SLC29A1, FEV, MUC13, DNAH8, SAMD14, PLEKHA4, HIP1, ADAMTS17, RFLNB, SLC35D3, GPR85, TCAF2,
TBC1D9, LRRC59, KRT17, GPC2, ADAMTSL2, CAPN6, KRT10, NDE1, IGFALS, CDK2AP1, SPATS2L, GPR6, DRP2, AMTN, PRR16, SLC43A2, NPEPL1, NR5A1, RTP4, LRFN2, NFE2L1, DGKZ, SACK1H, VWA5B2, CLDN11,
PTGFRN, MARF1, SMAP2, TIE1, KCNK3, VPS37C, SOX18, UBXN10, EIF2B2, TUBB3, PARP16, NKX1-2, BTNL9, PRKCSH, GALNT2, RGS5, HES6, MAP3K10, MGST1, STOX1, SYCN, CHMP4C, ANXA6, UBE2QL1, MEOX1,
RGS21, SHMT2, MYCBP2, LRRC32, RGS19, TRIM14, MS4A10, STK33, MPRIP, WNT5A, CD44, RNF150, CALCRL, CNKSR3, BST2, RIPPLY3, TFAP2E, PTCH1, FURIN, ADGRF5, SACK1F, SWAP70, APP, TSKU, SYT13,
P2RX6, CLDN9, ACTA2, PKNOX2, APLP1, MCM3, BPIFB1, SEPTIN5, S1PR2, GALNT14, LSR, GPX3, GRB10, ZBBX, RIGI, ECEL1, H1-10, TNFSF10, SYT10, CD36, GALNT5, BRINP2, RAB11FIP3, PGLYRP4, FAM193B,
SYNE1, NCCRP1, NTN4, PARM1, ATP6V1G3, PTPN22, ATP2C2, FLG, MANSC4, LASP1, SLC34A2, RTN4R, LGALS9, BNIPL, SCN4B, TACSTD2, SPEG, HTRA1, IRAG1, CMPK2, SLC16A2, ZNF423, PSMD4, MCM7, SLAMF8,
DUSP23, MAPK13, PSAPL1, PLA2G2F, MATN1, FBN1, GCGR, TRPM6, CA8, RIN1, GLDN, LYPD1, ANGPTL2, CPA2, LCN10, SYNC, CH25H, EPHA7, LTBP3, RGS12, ASXL3, ZFPM2, MYH9, C1QL2, RNF215,
ACSM4, NR2F6, USHBP1, HELB, GPC1, DCHS1, STMN2, OBSL1, BAHD1, GGT6, CFAP144, COLEC12, COL11A1, LRIG1, ROBO2, SFRP5, TIAM1, CPN1, TAP1, MGP, CARD14, PRRC2A, PALD1, C2CD2, TFF1,
WHRN, VSTM4, ECRG4, TRIM47, PLEKHG2, MDK, SNTG2, ELOVL4, BCAS1, FIBIN, GNAI2, ZFTA, MYOZ3, IFIH1, MYO1D, TLE5, UNCX, SLITRK4, ADCY2, NCOR2, S1PR3, MACROH2A2, EMP2, DNER, HPSE2,
JAM2, NETO2, CCL20, TMED9, CIMAP1B, GGT5, SCAF1, LYPD5, MFAP4, COL4A1, SERPING1, NRARP, SLC20A1, LMTK3, C11orf65, KLHL23, CCSER2, INPP4B, CCDC141, AMIGO1, MRPL38, SOX11, TMTC1, ACKR5, B3GNT3,
MICAL2, SCRIB, AVPR1B, FRMD3, MPG, PAK1, LGALS1, BARX1, NPY1R, MAMLD1, MYO1A, CXXC5, SYT7, DAPL1, CASR, SCN3B, CSRP2, MAPK11, ATF5, SEMA3A, MMP9, SPTBN4, COL9A2, CDR2, IRAK3,
PPP1R9B, HEYL, CCL19, UNC5C, GMNN, MYOM2, PRSS33, SH3PXD2B, LNX1, LMNTD1, BMP7, PHGR1, AMIGO2, DCX, KLK9, DNASE2, KASH5, ASCL1, FAM50B, MACROH2A1

Gene set: GSE65617_5_v_3_aire_mouse
wt mtec lo wild type strain b6.129s2 airetm1.1doi/j thymus age 6 8 week old thymic epithelial cells vs ko ctec aire strain b6.129s2 airetm1.1doi/j thymus age 6 8 week old thymic epithelial cells (RummaGEO, )
Study: GSE65617
Link: https://rummageo.com/term-search?q=GSE65617
